Set: CYP4A11
Species: Homo sapiens
Database: Harmonizome dataset LINCS L1000 CMAP CRISPR Knockout Consensus Signatures
Description: cytochrome P450, family 4, subfamily A, polypeptide 11. This gene encodes a member of the cytochrome P450 superfamily of enzymes. The cytochrome P450 proteins are monooxygenases which catalyze many reactions involved in drug metabolism and synthesis of cholesterol, steroids and other lipids. This protein localizes to the endoplasmic reticulum and hydroxylates medium-chain fatty acids such as laurate and myristate. [provided by RefSeq, Jul 2008] (NCBI Entrez Gene Database, 1579)
Link: https://ncbi.nlm.nih.gov/gene/1579
Set type: gene perturbation
Association: gene-gene associations by differential expression of gene A following perturbation of gene B
Measurement: gene expression by L1000 assay

Increased expression (250):
IFI44L, IFIT1, CXCL10, S100A8, GNAS, MARCKSL1, S100P, NFKBIE, IFI44, LSM5, IFI27, MMP9, MX2, CXCL11, BCL2A1, PLN, AGR2, CXCL9, ISG15, CXCL14, RSAD2, GCH1, UCP2, NVL, MX1,
MLPH, GALNT3, SLC39A8, BCHE, BID, NOTCH3, CST1, PRAME, NHS, TAP1, TBX2, SAT1, ENPEP, NEBL, IFI6, YTHDF1, MSRB2, IDO1, XAF1, IL1RN, OAS2, IFIT3, GPNMB, KYNU, VEGFA,
WIF1, ADGRF5, S100A9, CLEC2B, USP18, TIMM9, MS4A6A, MMP11, POSTN, PODXL, BPHL, TCN1, CNPY3, HERC5, GALC, PPP3CA, TNS3, GUCY1A1, COL5A2, ASPN, IRF7, CCL20, CCL15, FXYD3, RAMP1,
CEL, DKFZP586I1420, IFIH1, CTSH, CEACAM6, HSPA2, TMEM158, NOTCH1, IFIT2, HGF, HERC6, STK26, GDF15, ANXA4, CTSK, RIGI, PIGP, GREM1, PAK1, RNASE6, LAMP5, SLC1A1, PLXNB2, KRR1, ADCY1,
SGCB, GNG11, LY86, GPR137B, AHR, KCNN2, THY1, OAS3, SAMD4A, CCL19, ENC1, PHACTR1, MGAM, CAMK2N1, SNHG32, KMO, ADRA2A, EDNRA, WFDC1, RPIA, PDGFC, SNAI2, DMBT1, OASL, PGF,
TDP2, KCNJ15, ENPP1, AGRN, MAPKAPK5, FLRT3, ARID4A, GRB10, PRP4K, JAG1, ADAMDEC1, LXN, HOXB7, C21orf91, PLEK, POLR1D, DDX60, SNRPG, CYP4F3, SH3YL1, FEZ2, REG1A, ADH5, ATIC, CNIH4,
FRY, MUC5B, RRAGD, HOXB6, BAZ2B, H1-2, UCHL3, TOX3, PPM1H, ZNF467, MS4A1, DNAJA1, CCNB1IP1, GRIA2, ATP5F1E, CALD1, MNDA, SP110, IRF8, CDC45, CCNA2, CXCL3, DIP2C, USP36, GPR65,
CUTA, NPL, COL10A1, HTR2B, FLT1, SMG7, CEP15, NCF1C, EGR3, COX17, CLK4, TLR2, HNRNPH3, CDKN3, UTP14A, NDUFB2, ANGPT2, ACOT13, PAM, MNAT1, HSPA14, GTF3A, TACSTD2, FOLH1B, MEN1,
TDO2, CYBB, SERPINI1, KRT7, IL13RA1, RNF128, STC1, SFN, VCPKMT, SALL1, MRPS33, PFDN4, IRAG2, PSMB9, DEGS1, OAS1, EVI2A, IDI1, SH2B3, DIO1, SS18L1, GTF2H5, NOX4, SVIL, EGFL6,
PSMA3, MRPL40, ELF4, DMTF1, PSMA2, KRT8, RIT1, SLC6A14, AVL9, BANK1, DPM1, SERPINA1, PFKP, PLXNA1, DNAJC12, BTN2A1, SPEN, GTF2H2B, EHF, LZTS3, MRPL57, IFIT5, TMEM260, TXN, SLC44A4

Decreased expression (249):
EIF5A SIRT3 DLK1 SERPINE2 ADI1 PXDN F3 PRKAR2B CLU PBX3 H1-0 TM4SF1 SFRP1 TMT1A PEG3 GPC3 MGLL CXCL12 IGFBP6 POLR2D APOB PEG10 APOA1 AFP ALB
APOA2 OAZ1 CHP1 AKR1C2 HMGCS2 DHDDS BMP2 FGFR3 SLIT2 PUF60 AHSG PIM1 SPON1 C1R ABLIM1 APLP2 NDN GAS6 AKR1B10 BEX1 EHHADH ZFP36L2 CFH CA2 EFEMP1
MFAP2 P3H2 CDKN1B ADD3 CD9 AGT RB1 NDUFS7 HYOU1 DIXDC1 ADIPOQ CDO1 GPX3 AKR1C1 CTNNAL1 CAV1 MFAP4 SC5D SMCO4 ELN PHACTR2 ABCA8 FGFBP1 BHLHE41 TUBB2A
CAV2 TSPO GAL GUCY2C DHRS2 FST MYB MMP2 ID1 FBLN5 RELN LEPR CD151 FADS3 MDK WWTR1 DHCR24 DPYSL2 CES1 JAM3 GPX4 PALMD NLRP2 AHNAK APH1A
MAL MYOF MT1E ITIH2 NOVA1 SPINK1 CDC42 AK1 H1-10 ADRB2 TUBB4B DNMT3B NT5DC2 RTL8C SOX11 MZB1 AMH RHOBTB3 DUSP6 FHOD3 MPDU1 BIN1 PDCD4 CAST BSG
PLIN3 LIMA1 EMP1 C1S NCAPD2 OXA1L VPS72 ACADVL APOH BEX3 TUBB3 FBN1 PRDX1 HNRNPA0 ANPEP EHD2 CIB1 EMC2 HPX PLTP RARRES2 ATP2B4 MAN2A1 PTPRN2 PLA2G2A
TMOD3 PDGFRA AP3B1 IFITM2 GLTP SEC24C SLC26A2 SERPINB3 DGAT1 CPT1A TCTN2 H2AC25 SPOCK1 KDSR PHLDA1 OGN OAT ECHS1 SERPINB9 GOLPH3 PENK TMEM135 SLC26A3 PTBP1 PLPP3
ASAP3 IGLL1 NBL1 SFRP4 TARP COL9A3 PABPC3 NHERF1 PSMC3 ANO10 ADO DNTT AKR1C3 CH25H TECR DCXR FHL1 AVPI1 ABHD4 PRMT1 EIF5B CLDN10 COL14A1 BAD GDF3
UBE2M CD81 GLIPR1 FAM110B AZGP1 WNK1 NDFIP1 ADGRE1 AMBP NAP1L4 EEIG1 IRF6 SEPTIN10 PPARG POLR2E FBLN1 IKBKE DVL3 MPST HELLS MCOLN1 ACTC1 HSPA1A RBPMS CDS1
TOR1A CERS4 KCNK3 AK4 P4HB BMP6 FGFR1 PBXIP1 RAD21 PCSK5 LTBP2 ABAT ALDH1A1 ATP1B3 RBM3 UGT2B28 ARHGDIB WBP1L SERINC5 ABCC4 POU2AF1 COX8A PHC1 RAB40B
